Set: GSE142025 AdvDiabeticNephropathy Hs Kidney
Species: Homo sapiens
Database: Enrichr library Diabetes Perturbations GEO 2022
Study: GSE142025
Set type: genes differentially expressed in disease samples or models against controls
Resource: https://appyters.maayanlab.cloud/#/Gene_Expression_T2D_Signatures

Up-regulated or higher (140):
- TMIGD1 (transmembrane and immunoglobulin domain containing 1)
- NELL1 (neural EGFL like 1)
- CYP4A22 (cytochrome P450 family 4 subfamily A member 22)
- TRIM50 (tripartite motif containing 50)
- CALB1 (calbindin 1)
- ETNPPL (ethanolamine-phosphate phospho-lyase)
- EGF (epidermal growth factor)
- ATF3 (activating transcription factor 3)
- GSTA2 (glutathione S-transferase alpha 2)
- NPHS1 (NPHS1 adhesion molecule, nephrin)
- DDN (dendrin)
- DLGAP2 (DLG associated protein 2)
- KLK3 (kallikrein related peptidase 3)
- ZNF804B (zinc finger protein 804B)
- FOS (Fos proto-oncogene, AP-1 transcription factor subunit)
- WT1 (WT1 transcription factor)
- FBN3 (fibrillin 3)
- ERRFI1 (ERBB receptor feedback inhibitor 1)
- FOSB (FosB proto-oncogene, AP-1 transcription factor subunit)
- AFP (alpha fetoprotein)
- TNFSF18 (TNF superfamily member 18)
- ATP12A (ATPase H+/K+ transporting non-gastric alpha2 subunit)
- AFM (afamin)
- IQCJ-SCHIP1 (IQCJ-SCHIP1 readthrough)
- HCRTR2 (hypocretin receptor 2)
- NR4A1 (nuclear receptor subfamily 4 group A member 1)
- CYP4F2 (cytochrome P450 family 4 subfamily F member 2)
- GJA3 (gap junction protein alpha 3)
- IQCJ (IQ motif containing J)
- GAD2 (glutamate decarboxylase 2)
- GRIA2 (glutamate ionotropic receptor AMPA type subunit 2)
- RGS1 (regulator of G protein signaling 1)
- ZIC3 (Zic family zinc finger 3)
- SLC36A2 (solute carrier family 36 member 2)
- RGPD3 (RANBP2 like and GRIP domain containing 3)
- MUC13 (mucin 13, cell surface associated)
- SOST (sclerostin)
- KRTAP5-8 (keratin associated protein 5-8)
- BPY2 (basic charge Y-linked 2)
- APOH (apolipoprotein H)
- ITLN1 (intelectin 1)
- ZIC5 (Zic family zinc finger 5)
- PCOLCE2 (procollagen C-endopeptidase enhancer 2)
- RNF212B (ring finger protein 212B)
- ZFY (zinc finger protein Y-linked)
- FOXF1 (forkhead box F1)
- OLIG2 (oligodendrocyte transcription factor 2)
- MYT1 (myelin transcription factor 1)
- CRISP2 (cysteine rich secretory protein 2)
- NR4A2 (nuclear receptor subfamily 4 group A member 2)
- TXNDC8 (thioredoxin domain containing 8)
- TBL1Y (transducin beta like 1 Y-linked)
- HAO1 (hydroxyacid oxidase 1)
- CEL (carboxyl ester lipase)
- SERPINA4 (serpin family A member 4)
- IP6K3 (inositol hexakisphosphate kinase 3)
- PTPRQ (protein tyrosine phosphatase receptor type Q)
- CRABP1 (cellular retinoic acid binding protein 1)
- NR4A3 (nuclear receptor subfamily 4 group A member 3)
- SALL3 (spalt like transcription factor 3)
- PTPRO (protein tyrosine phosphatase receptor type O)
- RPS4Y1 (ribosomal protein S4 Y-linked 1)
- GPAT3 (glycerol-3-phosphate acyltransferase 3)
- PRR9 (proline rich 9)
- NR0B2 (nuclear receptor subfamily 0 group B member 2)
- CALML3 (calmodulin like 3)
- FAM9A (family with sequence similarity 9 member A)
- PDK4 (pyruvate dehydrogenase kinase 4)
- SPACA1 (sperm acrosome associated 1)
- HOXC12 (homeobox C12)
- GADD45B (growth arrest and DNA damage inducible beta)
- TCEAL6 (transcription elongation factor A like 6)
- EGR1 (early growth response 1)
- MUC5AC (mucin 5AC, oligomeric mucus/gel-forming)
- SKOR2 (SKI family transcriptional corepressor 2)
- UTY (ubiquitously transcribed tetratricopeptide repeat containing, Y-linked)
- OTOL1 (otolin 1)
- IL9 (interleukin 9)
- PDX1 (pancreatic and duodenal homeobox 1)
- HSFY2 (heat shock transcription factor Y-linked 2)
- PCK1 (phosphoenolpyruvate carboxykinase 1)
- ADAMTS19 (ADAM metallopeptidase with thrombospondin type 1 motif 19)
- GPRC6A (G protein-coupled receptor class C group 6 member A)
- BPY2C (basic charge Y-linked 2C)
- HS3ST4 (heparan sulfate-glucosamine 3-sulfotransferase 4)
- ASB15 (ankyrin repeat and SOCS box containing 15)
- DDX3Y (DEAD-box helicase 3 Y-linked)
- CYP27B1 (cytochrome P450 family 27 subfamily B member 1)
- PCDH15 (protocadherin related 15)
- DUSP1 (dual specificity phosphatase 1)
- NDNF (neuron derived neurotrophic factor)
- PM20D1 (peptidase M20 domain containing 1)
- SP8 (Sp8 transcription factor)
- RHCG (Rh family C glycoprotein)
- SORCS1 (sortilin related VPS10 domain containing receptor 1)
- EGR3 (early growth response 3)
- SERPINI2 (serpin family I member 2)
- BPY2B (basic charge Y-linked 2B)
- MRO (maestro)
- PROZ (protein Z, vitamin K dependent plasma glycoprotein)
- CYP26B1 (cytochrome P450 family 26 subfamily B member 1)
- GC (GC vitamin D binding protein)
- CHI3L1 (chitinase 3 like 1)
- LRRC52 (leucine rich repeat containing 52)
- DEPDC7 (DEP domain containing 7)
- TMEM200C (transmembrane protein 200C)
- ZFP36 (ZFP36 zinc finger CCCH-type)
- TRPM6 (transient receptor potential cation channel subfamily M member 6)
- ZFP57 (ZFP57 zinc finger protein)
- HELT (helt bHLH transcription factor)
- APOC3 (apolipoprotein C3)
- ONECUT1 (one cut homeobox 1)
- PTHLH (parathyroid hormone like hormone)
- FMN2 (formin 2)
- OR2T5 (olfactory receptor family 2 subfamily T member 5)
- HPGD (15-hydroxyprostaglandin dehydrogenase)
- JUNB (JunB proto-oncogene, AP-1 transcription factor subunit)
- CREB3L3 (cAMP responsive element binding protein 3 like 3)
- TACR3 (tachykinin receptor 3)
- USP9Y (ubiquitin specific peptidase 9 Y-linked)
- HRG (histidine rich glycoprotein)
- FEZF2 (FEZ family zinc finger 2)
- JUN (Jun proto-oncogene, AP-1 transcription factor subunit)
- ESM1 (endothelial cell specific molecule 1)
- TMEM207 (transmembrane protein 207)
- CDH20 (cadherin 20)
- LY6L (lymphocyte antigen 6 family member L)
- GAD1 (glutamate decarboxylase 1)
- NKX2-3 (NK2 homeobox 3)
- CYP4Z1 (cytochrome P450 family 4 subfamily Z member 1)
- KLK1 (kallikrein 1)
- SYCP2 (synaptonemal complex protein 2)
- ASB10 (ankyrin repeat and SOCS box containing 10)
- GDF15 (growth differentiation factor 15)
- SLC12A3 (solute carrier family 12 member 3)
- CACNA1E (calcium voltage-gated channel subunit alpha1 E)
- ALB (albumin)
- FER1L6 (fer-1 like family member 6)
- CR2 (complement C3d receptor 2)
- RBMY1A1 (RNA binding motif protein Y-linked family 1 member A1)
